# iobenguane

Organism: Homo sapiens
Source: DSigDB
Evidence: expression signature from Connectivity Map microarrays

Down in PC3 cells (1):
- APP (amyloid beta precursor protein)
